Organism: Homo sapiens
Source: Harmonizome dataset LINCS L1000 CMAP CRISPR Knockout Consensus Signatures
Set type: gene perturbation
Association: gene-gene associations by differential expression of gene A following perturbation of gene B
Measurement: gene expression by L1000 assay

Increased expression (249):
HSPA1A, COL11A1, CHP1, DIPK1A, MAGEA3, BCHE, NNMT, SNAI2, ASPN, C3, MEF2C, CFH, NFKBIE, SEMA3C, PFKFB3, INPP4B, IL6ST, IRS1, NUAK1, TSPYL5, RELB, ADGRG6, BTBD3, VNN1, UAP1,
CILP, GOLGA8A, LOXL2, IFI6, PDE4DIP, CD36, RGS1, SLC39A14, EIF5A, CNN3, TNNI2, LAPTM4B, IGFBP1, CDK5R1, COL15A1, HSD17B2, PMP22, MYBPC1, MTUS1, GNG11, DOCK9, RHOBTB3, PRAME, KMO, CD83,
COL5A1, TGFB1I1, TNIK, MICAL2, KLHL41, TNNC2, IMPA1, LXN, CRP, ANXA10, MYL1, MBL2, OSMR, EVI2A, RTN2, SYNM, ENC1, EPYC, CNOT7, MAOA, CCL20, MYOT, ELK3, WTAP, CKM,
GRAMD2B, MAF, BIRC3, XAF1, THBS2, MOCOS, BMI1, MITF, ZBTB38, EFNB2, CTNNAL1, SGCE, MB, SGK1, CP, IGF1, NOTCH2, HAMP, RRAD, NLRP2, AMIGO2, LOX, TFPI2, FOXO1, CYP2A6,
CXCL8, CD40, SMARCA1, MYL2, HSPG2, IARS2, TDO2, CROCCP2, IFRD2, IGFBP4, ERBIN, ZFPM2, COL16A1, C9, HLA-DQA1, OLFML2A, CXCL1, CSRP3, ARL6IP5, SFRP4, SMPX, IFI16, RPS6KA5, AEBP1, C1R,
FMO3, RBPMS, PARVA, ENO3, SAMD4A, TES, CAVIN1, C4BPB, DNAJC3, RIN2, HSPH1, ANKRD28, BIRC2, SLC19A2, GAS1, MYH10, ZFP36L1, PLK2, AHR, FBN1, RASGRP3, PLEKHA5, S100A2, PIP, TM4SF4,
PURA, DSE, MOK, OLFML2B, PLXNB2, MYBPC2, NUSAP1, EFHC1, CX3CR1, PLXNC1, DUSP10, ISG15, COL10A1, GNL3, NGRN, C2CD5, KAT2B, IRF7, WT1, ELF4, PLA2G4A, CYP39A1, GPNMB, NAB1, PDGFRL,
TTN, DOCK4, CD163, BICC1, CARD10, ZNF532, GSDME, SNRNP70, NR4A2, FNDC3B, L1CAM, RABEP2, MAGEA12, PLAT, TNS3, DHRS2, WDR3, PLS3, ZNHIT6, IL6, ISL1, COMP, ITGAV, FLRT2, EMP3,
OSR2, SLC25A13, MYH2, P4HA1, CSDE1, SGCD, CCNB1, HOMER3, APOF, SP100, NIBAN1, ZBTB16, DMD, TMEM45A, TRAM1, BCAS2, PCDH17, PHACTR1, CDC5L, MAFF, IKBKE, NAV3, NIT1, NXN, CYP1B1,
KRT19, PDLIM3, IL11, HECA, RDX, CREB1, ZNF331, FGFR2, PIK3R1, ZCCHC14, ATG101, BRD2, C1QB, CST4, OSBPL9, PRRC2C, TSPAN4, ST6GALNAC5, DDX3X, TCEAL4, KYNU, ACP2, RAB29, TRPM4

Decreased expression (250):
BEX1, TCTA, UCHL1, CA12, CEACAM5, BLTP2, OXA1L, SERPINA1, HOPX, SCGB1D2, EPCAM, TFF1, PCSK1N, RBM47, ID4, TTC39A, CRABP1, SCGB2A2, PTPRN2, CXADR, EMX2, PODXL, AKR1C3, NDRG1, DNTT,
IMPA2, PCK2, ID2, PCP4, RPS4Y1, CLU, ADI1, SCGB2A1, NEBL, PDZK1, DDR2, NFATC3, SLC27A2, ALDH5A1, SYT1, PDZK1IP1, MPO, GSTP1, LTF, SH3YL1, PCSK1, RAB25, TRAPPC3, PAK1, CAMK2N1,
CEACAM6, BAMBI, STC2, DACH1, SELENOP, NME4, FERMT1, SLC47A1, PTN, CST7, FGFR3, AOC1, TFF3, PSAP, PCOLCE2, SCNN1A, S100P, S100A12, MAP7, POLE2, S100A14, KRT6B, MEN1, E2F2, CALML3,
NKG7, IGFBP5, ZFP36L2, ASCL1, GAL, RET, CD177, ACP1, COL1A2, IL17RB, DCK, SIRT3, GCA, FOXG1, RPS6KA2, IGLL1, FAR2, COX7A2L, CTSW, CDH1, KRT1, TXN, KRT5, CALML4, CX3CL1,
SLC25A6, CD8A, ATP8A1, RNF43, PI3, CPVL, HBD, INSM1, ABCB1, PAGE4, DMAC2L, SERPINB1, SRC, SPINK5, SPAG5, COCH, HTATIP2, MYB, WIF1, ATP2C2, VPREB1, SOSTDC1, DNAJC12, AMDHD2, TADA2A,
ACE2, H2AC25, SDC1, SEMA4D, ZNF185, SDF2, CHGB, ARHGAP44, SELENBP1, ACOT13, RCAN1, SKIC8, MALL, AHSP, CDS1, MUC5B, KBTBD11, RAB11FIP2, FCGRT, PEBP1, MME, KLK7, GPI, STX3, ASF1A,
USH1C, CYB561, AKAP7, CRABP2, SSR4, CEACAM7, PLGRKT, MMP3, MAP2K6, CA4, NQO1, LPCAT1, BCR, IGSF1, BBOX1, ST6GALNAC2, SLC4A1, ANAPC15, CDKN1B, SLC22A4, SPINK2, ACAA2, COX5B, LSR, BCL11A,
ADM, CLIC3, FLNA, ALOX5AP, AGTPBP1, NOX1, NFASC, RPL26L1, POLR2D, CXCL14, PRTN3, KANK1, CLDN8, TP53I3, LCN2, GZMB, WARS1, CACNA2D2, RHOB, OGDHL, AMACR, MNDA, VAMP5, ELANE, GSTT1,
PLCB1, MS4A3, KCNE4, KHDRBS3, EIF1AY, BSPRY, GNAQ, KCNQ2, TALDO1, SMIM8, TUBB2B, DAD1, PIP5K1B, KL, JADE3, NFE2, TPSAB1, QDPR, BPI, GREB1, GLRX5, SLC18A1, MPP1, SCGN, COMMD8,
ZBED1, CTBP1, BLVRB, PRF1, RAP1GAP2, DSP, SLC15A2, SATB2, MYO5C, FLNB, GNAO1, ADD3, HEBP2, KLRK1, CEACAM1, ZDHHC11, VAV3, FZD4, RPH3AL, LMO3, PPL, CHGA, CYFIP2, SSX2IP, GPC3

Gene list: GABRA2
gamma-aminobutyric acid (GABA) A receptor, alpha 2. GABA is the major inhibitory neurotransmitter in the mammalian brain where it acts at GABA-A receptors, which are ligand-gated chloride channels. Chloride conductance of these channels can be modulated by agents such as benzodiazepines that bind to the GABA-A receptor. At least 16 distinct subunits of GABA-A receptors have been identified. Alternatively spliced transcript variants encoding different isoforms have been found for this gene. [provided by RefSeq, Nov 2013] (NCBI Entrez Gene Database, 2555)
Link: https://ncbi.nlm.nih.gov/gene/2555
